# CRCGN015_MCF10A_48H:C11

Organism: Homo sapiens
Source: Harmonizome dataset Carcinogenome Chemical Perturbation Carcinogenicity Signatures
Set type: small molecule perturbation
Association: gene-small molecule perturbation associations by differential expression of gene following small molecule perturbation
Measurement: gene expression by L1000 assay

cimetidine 33.32 um perturbation at 48 h in MCF10A (Carcinogenome)

Increased expression (11):
MYBL2, AXIN1, CIAO3, MAP7, ANO10, LRPAP1, DPM3, SPAG4, ADAM10, BOLA1, TMEM50B

Decreased expression (16):
- VIM (vimentin)
- PPP2R5E (protein phosphatase 2 regulatory subunit B'epsilon)
- OXA1L (OXA1L mitochondrial inner membrane insertase)
- PUF60 (poly(U) binding splicing factor 60)
- PLK2 (polo like kinase 2)
- MAPK13 (mitogen-activated protein kinase 13)
- METTL17 (methyltransferase like 17)
- SCRIB (scribble planar cell polarity protein)
- MCUR1 (mitochondrial calcium uniporter regulator 1)
- IARS2 (isoleucyl-tRNA synthetase 2, mitochondrial)
- ARMH3 (armadillo like helical domain containing 3)
- MSMO1 (methylsterol monooxygenase 1)
- KIF5C (kinesin family member 5C)
- CHD8 (chromodomain helicase DNA binding protein 8)
- CCDC86 (coiled-coil domain containing 86)
- KIF13A (kinesin family member 13A)
